bepridil-4613
Homo sapiens, Harmonizome dataset CMAP Signatures of Differentially Expressed Genes for Small Molecules

Set type: small molecule perturbation
Association: gene-small molecule associations by differential expression of gene following small molecule perturbation
Measurement: gene expression by microarray

Increased expression (99):
NEK11, LCOR, RUNX1, BTRC, LRCH4, TRIB3, OBSL1, DHRS7, EGFL7, TUBGCP2, TYR, LINC00652, CNOT4, CLTCL1, SLC26A3, ZNF467, SIPA1L3, MT1F, CHRNA6, CTSE, ZFPM2, ARHGAP26, SLC17A4, PRKAR1B, HTR1D,
HSPA6, ZNF219, MFAP2, THEMIS2, ARC, CRY2, IL6, EGR1, HERPUD1, SORCS3, SCGB2A1, TNFAIP3, HDAC6, SEMA5A, PCNX1, PDGFB, PRB4, KRT17, SYP, STK24, AKAP13, KLHL22, DMBT1, CASP10, SARM1,
TESPA1, MC2R, ATF3, APOD, DNAJB9, C3, BRF1, MMP16, SPATA2L, NGF, IFIT2, PRSS12, PCDH1, FGF17, DDIT3, CYP2W1, PHF20L1, SLC34A1, ABI2, INSL3, C1orf116, SPI1, FABP3, SPACA9, STOM,
COL3A1, CXCL2, DPYSL4, A4GALT, PTGS2, FDPS, RTN1, PURA, CACNB2, ENTPD7, CNOT9, ARHGAP28, NF1, OASL, CHAC1, IL37, WDR62, EXO5, APOB, SOS2, ZFP36L2, CDK10, CD4, ASCL1

Decreased expression (98):
ABHD17B, ALG12, ALKBH4, ANKFY1, ANOS1, BAG4, BEX4, BRIP1, C11orf71, C1orf56, C9orf40, CDH7, CISH, CLIC3, CLSPN, CLUHP3, CNR2, CPQ, DCAF13, DNAJC17, DOLK, DRC9, DTX2, EGF, EHF,
EPHX2, ERN2, ETAA1, FZD3, GNA13, GNB1L, GOLGA8B, GPALPP1, GPR176, GPRASP1, GRPR, GSTA3, GTF2I, H2AC17, HOXA1, HOXA7, HP1BP3, HSPA2, IFNAR1, IL7, INF2, KCTD20, KIAA0319L, KRT8P12, MAGEA6,
MAP3K2, MBIP, MYLIP, NAG18, NDE1, NDP, NFKBIL1, NFS1, NT5M, OTUB2, PAK3, PARP3, PDGFRL, PHC1, PLA2G7, PLAC8, PLEKHA6, PPP4R3B, PTER, PTK7, PTPN13, RANBP6, RARS1, RRAGB, SAMD9,
SCARA3, SCN1B, SCRN3, SGPP1, SMARCD3, SMR3A, SPAG4, SPIDR, TAF15, TBC1D8B, TBL1XR1, TMEM177, TMEM230, TMEM242, TRIM52, VPS33A, XRCC3, YY2, ZNF180, ZNF227, ZNF239, ZNF606, ZW10
